CPC004 VCAP 6H-betamethasone-10.0
Homo sapiens, Enrichr library LINCS L1000 Chem Pert

Set type: genes differentially expressed after treatment with a drug or compound
Resource: https://clue.io/

Up-regulated or higher (23):
- NOP14-AS1 (NOP14 antisense RNA 1)
- EGFR (epidermal growth factor receptor)
- ATP2B4 (ATPase plasma membrane Ca2+ transporting 4)
- NCK2 (NCK adaptor protein 2)
- ATRX (ATRX chromatin remodeler)
- CCDC144A (coiled-coil domain containing 144A)
- GDPD5 (glycerophosphodiester phosphodiesterase domain containing 5)
- PLS1 (plastin 1)
- CIB2 (calcium and integrin binding family member 2)
- HLTF (helicase like transcription factor)
- BTG3 (BTG anti-proliferation factor 3)
- BAX (BCL2 associated X, apoptosis regulator)
- WASHC3 (WASH complex subunit 3)
- RAB11B (RAB11B, member RAS oncogene family)
- CLEC16A (C-type lectin domain containing 16A)
- AMDHD2 (amidohydrolase domain containing 2)
- HEXA (hexosaminidase subunit alpha)
- ASPN (asporin)
- INTS3 (integrator complex subunit 3)
- ARID5B (AT-rich interaction domain 5B)
- HLF (HLF transcription factor, PAR bZIP family member)
- ADH5 (alcohol dehydrogenase 5 (class III), chi polypeptide)
- IFNA2 (interferon alpha 2)

Down-regulated or lower (12):
ADA, GCLC, NPR1, GYG2, SMNDC1, AKT1, PSMG1, HHLA1, ITGBL1, ABHD6, CDKN2D, HTR5A
